CPC012 A549 6H-BRD-K68202742 (trichostatin a)-10.0
Homo sapiens, Enrichr library LINCS L1000 Chem Pert

Set type: genes differentially expressed after treatment with a drug or compound
Resource: https://clue.io/

Up-regulated or higher (102):
- A4GALT (alpha 1,4-galactosyltransferase (P1PK blood group))
- AHCYL2 (adenosylhomocysteinase like 2)
- AKR1C2 (aldo-keto reductase family 1 member C2)
- ALAS1 (5'-aminolevulinate synthase 1)
- ALDOB (aldolase, fructose-bisphosphate B)
- ALG8 (ALG8 alpha-1,3-glucosyltransferase)
- ANGEL2 (angel homolog 2)
- ANKRA2 (ankyrin repeat family A member 2)
- ARG2 (arginase 2)
- ARHGAP11A (Rho GTPase activating protein 11A)
- ARHGAP28 (Rho GTPase activating protein 28)
- ARID1A (AT-rich interaction domain 1A)
- ARL4C (ARF like GTPase 4C)
- ATP2B2 (ATPase plasma membrane Ca2+ transporting 2)
- ATP6V0A2 (ATPase H+ transporting V0 subunit a2)
- ATXN2L (ataxin 2 like)
- BAX (BCL2 associated X, apoptosis regulator)
- BHMT2 (betaine--homocysteine S-methyltransferase 2)
- BIRC2 (baculoviral IAP repeat containing 2)
- BMP3 (bone morphogenetic protein 3)
- BNIP3 (BCL2 interacting protein 3)
- C2CD2L (C2CD2 like)
- CA12 (carbonic anhydrase 12)
- CACNA1D (calcium voltage-gated channel subunit alpha1 D)
- CALCRL (calcitonin receptor like receptor)
- CALM3 (calmodulin 3)
- CCDC144A (coiled-coil domain containing 144A)
- CCKBR (cholecystokinin B receptor)
- CCNA1 (cyclin A1)
- CCNA2 (cyclin A2)
- CFH (complement factor H)
- CHD5 (chromodomain helicase DNA binding protein 5)
- CHMP4A (charged multivesicular body protein 4A)
- CLEC16A (C-type lectin domain containing 16A)
- CNOT3 (CCR4-NOT transcription complex subunit 3)
- CNOT8 (CCR4-NOT transcription complex subunit 8)
- COL18A1 (collagen type XVIII alpha 1 chain)
- COL1A1 (collagen type I alpha 1 chain)
- COPS7B (COP9 signalosome subunit 7B)
- COPS8 (COP9 signalosome subunit 8)
- CREG1 (cellular repressor of E1A stimulated genes 1)
- CRH (corticotropin releasing hormone)
- CRISP1 (cysteine rich secretory protein 1)
- CS (citrate synthase)
- CSAD (cysteine sulfinic acid decarboxylase)
- DHRS12 (dehydrogenase/reductase 12)
- DKFZP434A062 (uncharacterized LOC26102)
- DNAH3 (dynein axonemal heavy chain 3)
- DSN1 (DSN1 component of MIS12 kinetochore complex)
- DST (dystonin)
- ELP4 (elongator acetyltransferase complex subunit 4)
- ERBB3 (erb-b2 receptor tyrosine kinase 3)
- F7 (coagulation factor VII)
- FAM53C (family with sequence similarity 53 member C)
- FBXL12 (F-box and leucine rich repeat protein 12)
- FBXO24 (F-box protein 24)
- FRS2 (fibroblast growth factor receptor substrate 2)
- GHR (growth hormone receptor)
- GNAQ (G protein subunit alpha q)
- GOLGA1 (golgin A1)
- GTF2H3 (general transcription factor IIH subunit 3)
- H2AX (H2A.X variant histone)
- HAB1
- HSPH1 (heat shock protein family H (Hsp110) member 1)
- IFI44L (interferon induced protein 44 like)
- IGFBP1 (insulin like growth factor binding protein 1)
- IGHM (immunoglobulin heavy constant mu)
- ITGA4 (integrin subunit alpha 4)
- ITSN1 (intersectin 1)
- KATNA1 (katanin catalytic subunit A1)
- KCNK10 (potassium two pore domain channel subfamily K member 10)
- KCNQ1 (potassium voltage-gated channel subfamily Q member 1)
- KIAA0753 (KIAA0753)
- MAP3K4 (mitogen-activated protein kinase kinase kinase 4)
- MCOLN1 (mucolipin TRP cation channel 1)
- MELK (maternal embryonic leucine zipper kinase)
- NFIB (nuclear factor I B)
- NOTCH1 (notch receptor 1)
- NPHP4 (nephrocystin 4)
- NPY (neuropeptide Y)
- NRF1 (nuclear respiratory factor 1)
- NRG1 (neuregulin 1)
- OGFOD1 (2-oxoglutarate and iron dependent oxygenase domain containing 1)
- OLFML2B (olfactomedin like 2B)
- P4HTM (prolyl 4-hydroxylase, transmembrane)
- PAGR1 (PAXIP1 associated glutamate rich protein 1)
- PLS1 (plastin 1)
- POGLUT2 (protein O-glucosyltransferase 2)
- PPP1R14B (protein phosphatase 1 regulatory inhibitor subunit 14B)
- PPP1R3D (protein phosphatase 1 regulatory subunit 3D)
- RAB3GAP2 (RAB3 GTPase activating non-catalytic protein subunit 2)
- RNH1 (ribonuclease/angiogenin inhibitor 1)
- SYNRG (synergin gamma)
- TAF9B (TATA-box binding protein associated factor 9b)
- TCP11L1 (t-complex 11 like 1)
- TEDC2 (tubulin epsilon and delta complex 2)
- TRPM3 (transient receptor potential cation channel subfamily M member 3)
- VCAM1 (vascular cell adhesion molecule 1)
- WNT7A (Wnt family member 7A)
- ZNF451 (zinc finger protein 451)
- ZNF593 (zinc finger protein 593)
- ZNF91 (zinc finger protein 91)

Down-regulated or lower (105):
- AASDHPPT (aminoadipate-semialdehyde dehydrogenase-phosphopantetheinyl transferase)
- ACSBG1 (acyl-CoA synthetase bubblegum family member 1)
- ACTR2 (actin related protein 2)
- ADAM11 (ADAM metallopeptidase domain 11)
- ADD3 (adducin 3)
- AGK (acylglycerol kinase)
- AIMP2 (aminoacyl tRNA synthetase complex interacting multifunctional protein 2)
- AKTIP (AKT interacting protein)
- ALDH3A2 (aldehyde dehydrogenase 3 family member A2)
- ALX3 (ALX homeobox 3)
- ANKRD12 (ankyrin repeat domain 12)
- ARHGAP19 (Rho GTPase activating protein 19)
- ARHGAP25 (Rho GTPase activating protein 25)
- ARHGEF17 (Rho guanine nucleotide exchange factor 17)
- ARHGEF7 (Rho guanine nucleotide exchange factor 7)
- ARID5B (AT-rich interaction domain 5B)
- ASMT (acetylserotonin O-methyltransferase)
- ATP5PO (ATP synthase peripheral stalk subunit OSCP)
- ATP6V1C1 (ATPase H+ transporting V1 subunit C1)
- ATXN7L1 (ataxin 7 like 1)
- AURKA (aurora kinase A)
- B3GALT1 (beta-1,3-galactosyltransferase 1)
- BHLHE40 (basic helix-loop-helix family member e40)
- BLK (BLK proto-oncogene, Src family tyrosine kinase)
- BMP4 (bone morphogenetic protein 4)
- BMP8A (bone morphogenetic protein 8a)
- CACNA1I (calcium voltage-gated channel subunit alpha1 I)
- CAPN1 (calpain 1)
- CASKIN2 (CASK interacting protein 2)
- CD207 (CD207 molecule)
- CD247 (CD247 molecule)
- CD81 (CD81 molecule)
- CDHR1 (cadherin related family member 1)
- CDK5RAP3 (CDK5 regulatory subunit associated protein 3)
- CDKN1C (cyclin dependent kinase inhibitor 1C)
- CDX1 (caudal type homeobox 1)
- CEP43 (centrosomal protein 43)
- CGGBP1 (CGG triplet repeat binding protein 1)
- CLCNKB (chloride voltage-gated channel Kb)
- CLN3 (CLN3 lysosomal/endosomal transmembrane protein, battenin)
- CLN8 (CLN8 transmembrane ER and ERGIC protein)
- CRHR2 (corticotropin releasing hormone receptor 2)
- CTRB2 (chymotrypsinogen B2)
- CUL9 (cullin 9)
- DMAC2L (distal membrane arm assembly component 2 like)
- DMP1 (dentin matrix acidic phosphoprotein 1)
- DNAJC4 (DnaJ heat shock protein family (Hsp40) member C4)
- DOCK6 (dedicator of cytokinesis 6)
- EHBP1 (EH domain binding protein 1)
- EIF4A1 (eukaryotic translation initiation factor 4A1)
- EP300 (EP300 lysine acetyltransferase)
- ERAP1 (endoplasmic reticulum aminopeptidase 1)
- ERGIC3 (ERGIC and golgi 3)
- ERLIN1 (ER lipid raft associated 1)
- FAIM (Fas apoptotic inhibitory molecule)
- FAM149B1 (family with sequence similarity 149 member B1)
- FBXO11 (F-box protein 11)
- FBXW10B (F-box and WD repeat domain containing 10B)
- FDFT1 (farnesyl-diphosphate farnesyltransferase 1)
- FKBP4 (FKBP prolyl isomerase 4)
- FPGT (fucose-1-phosphate guanylyltransferase)
- FTSJ1 (FtsJ RNA 2'-O-methyltransferase 1)
- GAA (alpha glucosidase)
- GAPDH (glyceraldehyde-3-phosphate dehydrogenase)
- GPAA1 (glycosylphosphatidylinositol anchor attachment 1)
- HAX1 (HCLS1 associated protein X-1)
- HBB (hemoglobin subunit beta)
- HFE (homeostatic iron regulator)
- HLA-DMA (major histocompatibility complex, class II, DM alpha)
- IGF2R (insulin like growth factor 2 receptor)
- ITFG2 (integrin alpha FG-GAP repeat containing 2)
- JMJD6 (jumonji domain containing 6, arginine demethylase and lysine hydroxylase)
- KCND3 (potassium voltage-gated channel subfamily D member 3)
- LDB3 (LIM domain binding 3)
- LINC01565 (long independently transcribed non-coding RNA 1565)
- LOC100170939
- LPGAT1 (lysophosphatidylglycerol acyltransferase 1)
- LYRM1 (LYR motif containing 1)
- MAPKAPK2 (MAPK activated protein kinase 2)
- METRN (meteorin, glial cell differentiation regulator)
- METTL4 (methyltransferase 4, N6-adenosine)
- NIPSNAP1 (nipsnap homolog 1)
- NOC2L (NOC2 like nucleolar associated transcriptional repressor)
- NOSIP (nitric oxide synthase interacting protein)
- NPR2 (natriuretic peptide receptor 2)
- NUSAP1 (nucleolar and spindle associated protein 1)
- PCM1 (pericentriolar material 1)
- PHKB (phosphorylase kinase regulatory subunit beta)
- PRDX6 (peroxiredoxin 6)
- PRR15L (proline rich 15 like)
- PUS7L (pseudouridine synthase 7 like)
- RAC2 (Rac family small GTPase 2)
- RECK (reversion inducing cysteine rich protein with kazal motifs)
- RFX5 (regulatory factor X5)
- RLBP1 (retinaldehyde binding protein 1)
- RPAP1 (RNA polymerase II associated protein 1)
- SESN1 (sestrin 1)
- SGF29 (SAGA complex associated factor 29)
- SH3BP5 (SH3 domain binding protein 5)
- TMCO1 (transmembrane and coiled-coil domains 1)
- TMEM258 (transmembrane protein 258)
- TSPAN4 (tetraspanin 4)
- USP14 (ubiquitin specific peptidase 14)
- XBP1 (X-box binding protein 1)
- ZNF148 (zinc finger protein 148)
